Aspirin-375 mg/kg in Corn Oil-Rat-Liver-5d
Rattus norvegicus, Enrichr library DrugMatrix

Set type: genes differentially expressed in rat or human cells and tissues after a compound
Resource: https://ntp.niehs.nih.gov/drugmatrix/

Up-regulated or higher (303):
Aifm1, Amfr, Pgrmc1, Use1, Acadm, Ehhadh, Aox1, Pcsk6, Cxcl1, Tpsb2, Ube2g2, Ran, Rps6, Kti12, Mbd3, Rpl23, Gstm1, Gsta3, Cox7a2l, Crot, Tst, Sec22b, Acaa2, Proc, Suclg1, Bnip3l,
Hspb8, Nit1, Ddx1, LOC100912041, Naxd, Rps11, Klkb1, Ndufb7, Psma2, Orm1, Hnrnpk, Apoa2, Rps3a, Rps17, Rpl10a, Psmd12, Psmb7, Rcl1, Fabp1, Mbl1, Etfb, Mat1a, Abcd3, Eif3g, Psph,
Acsl4, Prkd3, Me1, Puf60, Ndufv2, Psmb2, Itih3, Atp5mc3, Ndufb8, Sdf2l1, Uqcrh, Lamtor1, Nupr1, Sars1, Serping1, Ces1c, Ppcs, Swi5, Tmem205, Usp3, Sec11a, Haao, Atp6v0b, Macrod1, Plbd1,
Fkbp1a, Pum3, Map2k5, Vps29, Vnn1, Tm4sf4, Ctsl, Shmt2, Clpx, Atp6v1h, Cmc1, Sar1b, Psmd13, Trappc6a, CES5, Pdcd2, Cyp3a23-3a1, Eif2s2, Aig1, Fbxo9, Atp5f1d, Eif2s1, Mrps18b, Yars1, Hdip1,
Msrb1, Ebpl, Pemt, Degs1, Churc1, A2m, Psmc4, Ivd, Akr1d1, Minpp1, G3bp2, Mrpl17, Bcas2, Hadhb, Cd36, Cyp17a1, Cavin3, Mst1, Retsat, Psat1, Nedd8, Lars1, Fetub, Emc2, Psmd6,
Pdlim1, Prdx4, Emc3, Mrpl30, Ninj1, Eci3, Psmb3, Rnf10, Fkbp11, Pigu, Cisd3, LOC120102456, Clu, Eif4a1, Rpl32, Scp2, Gdf15, Sult1e1, Gadd45gip1, Acta2, Btg2, Cisd1, Pex11a, Retreg1, Ncln,
Ndufs2, Gsta2, Clpp, Stat3, Mgmt, Ipo7, Abhd14b, Rpl12, Gnmt, Coa5, Comtd1, Mfsd2a, Gc, Cyb5a, Agxt2, Cp, Cidea, Nipsnap1, Mrps7, Lamp2, Akr1a1, Ces1e, Nptxr, Npm1, Nudt4,
Stmp1, Mtss1, Sds, Tbca, Ciapin1, Grhpr, Lamtor2, Mrps25, Srsf5, Slc27a2, Mgst1, Btf3, Ccdc86, Ube2v2, Mtch2, Acaa1b, Rab29, Serpina3n, Enpp2, Tprg1l, Zeb1, Nr1h3, Rps20, Cyp2c22, Nob1,
Nsun2, Eef1b2, Pnpla2, Rdh11, C13h1orf115, Slc22a1, Atp5f1c, Ubl4a, Grpel1, Adhfe1, Pxmp2, Prph, Mrpl42, Tmem14c, Hmox1, Nudt7, Serpind1, Pfkfb1, Ndufa10l1, Crat, Fabp7, Gsr, Ldha, Decr1, Mif,
Pxmp4, Ubqln1, Col18a1, Hnrnpf, Cmbl, Gnb1, Cpt1a, Psmd4, Sod1, Reep6, Yrdc, Immt, Hadh, Alb, Rpl39, Rraga, Acadvl, Rbis, Ndufb5, Park7, Baat, Anapc11, Psmc2, Parp16, Tnfrsf1a,
Hspa8, Rsl1d1, Hacl1, Dars1, Tars1, Cd302, Hprt1, Hspe1, Iah1, Psma1, Nrbp2, RGD1563521, Prdx1, Nubp1, Guk1, Pmvk, Acox1, Mcrip2, Echdc2, Psmd3, Yipf1, Atp5mc1, Pdk4, Fads2, Hikeshi,
Farsb, Slc22a7, Rps19, Glyatl2, Pacsin3, Gars1, C4bpa, Herpud1, Tollip, Ugdh, Acbd6, Cyp2a2, Zfp354a, Acat1, Txnip, Slc16a1, Pkp2, Wdr12, UGT1A6, Nsa2, Cdv3l1, Atp6v1c1, Fgb, Inpp5f, Sod2,
Slc3a2, Nit2

Down-regulated or lower (297):
Gbe1, Stac3, Cideb, Popdc2, C1qc, Rps10, HSD3B, Pdia4, Dpyd, Ephx1, Kcna2, Macroh2a1, Rbp1, Ctdsp1, Ankrd13c, Slco2b1, Capn15, Copz1, RGD1565157, Psme1, Cxcl12, Tat, Zfyve21, Gda, C3,
Urod, Paxx, Cyp1a2, C9, C2, Sptbn1, Amacr, Pts, Xpo7, Nrep, Carhsp1, Mpnd, Pon1, Ankrd46, Cyp7a1, Nt5e, Tsc22d1, Cept1, Acp2, Hsd17b6, Pnrc1, Cxxc5, Egfr, Adtrp, Mpp1,
Hrg, Stbd1, Vegfa, Tram1, Ppp1r3c, Srd5a1, Plbd2, Mlycd, Pdia5, Dapk1, Serpina10, Oaf, LOC120101643, Pgap6, Vps51, Smco4, Pon2, Med1, Sult2a1, Mtarc1, Mtarc2, Atf3, Stt3b, Ca5a, Fasn,
Stmn1, Akr7a3, Azgp1, Sert1, Cyp4f6, Txndc15, Mxd4, RGD1564906, Dgat2, Tmem256, Glul, Canx, Rpsa, RT1-Da, Ddx6, Vtn, Hectd1, Chst10, Nsdhl, Csrp1, Apoe, Abcc6, Pkdcc, Nfib, Asic3,
Nlgn2, Pigr, Pnp, Msmo1, Lage3, Myh9, Atp5mc2, LOC366772, Insig2, Apoa1, Rrp7a, Pgk1, Alcam, Ndel1, Uqcrc2, Pyroxd2, Srsf11, Tmed9, Ddc, Nr1h4, Bcap31, Adipor2, Rack1, Plg, Stard10,
Comt, Babam2, Rbm8a, Nfe2l2, Gjb1, Cyp2f4, Mogs, Tgoln2, Khk, Cd74, Mpc1, Cops9, Alad, S100a9, Rpl6, Bri3, Zfand6, RGD1561181, Atp5f1a, Ftcd, Kdelr2, Notch2, Tent2, Pabir1, Slc37a4,
Sc5d, Rarres2, Rida, Serpina3m, Sumo3, Dusp2, Slc25a25, Plpp3, Osbpl9, C1qa, Ang, Depp1, Pah, Rps15, G6pc1, Galnt11, Tmed2, Acly, Avpr1a, Prg2, Gck, Cdip1, C1qbp, Gk, Acss2,
Apoa5, Tmed7, Tsen34, Vkorc1, Tacr1, Cdc50a, Nipsnap3a, Tsku, Plaat3, Rnase4, Slc39a8, Sdhd, Dio1, Tyrobp, Glod5, C4bpb, Arhgef19, Cyp3a18, Enpp1, Mgat4b, Perp, Tmem97, Cyp2c11, Asgr1, Aif1,
Selenop, Tspan12, Trappc13, Ccl6, Apoc1, Ibsp, Serf2, Hnrnpm, Ppa1, Pttg1ip, Hspa5, Gamt, Tfrc, Cdo1, Kank1, Atosa, Ei24, Wbp1l, C18h18orf32, Sub1, Maob, Sult1a1, Hao2, Jun, Csad,
Abhd2, Serpina3c, Fth1, P4hb, Gucy1b2, Kdelr1, Mpst, Ubxn6, Abcc2, Apcs, Fads1, Smad5, Pklr, Gusb, RGD1565889, Inhbe, Acyp1, Tln1, Cyp2c6, Osgin1, Adora3, Spp2, Hmga2, Id2, Cyp51,
Sigmar1, Anxa1, Tagln2, Zfp36l1, Ghdc, Dpys, Lrp1, Lman1, Aldh3a2, Dhtkd1, Mgat3, Pecr, Alas2, Cpa1, Hp, Ca3, C1qb, Fmo5, Dcxr, Lrp6, Rnf130, Akr1c14, Rpl10, Bsg, Arap1,
Fbxw5, Calm2, Ahcy, Asgr2, Tcp1, Furin, Pck1, Nme3, Copa, Fbp1, G0s2, Scarb1, Ccdc126, Prodh2, Vdac2, Faap24, Ssr2, Selenof, Sypl1, Cdh1, Itih4, Acsm2
